Profile Psgl-1Locd4 Chronic Gvhd GSE101552 1
Mus musculus, Enrichr library RNAseq Automatic GEO Signatures Mouse

Study: GSE101552
Set type: genes differentially expressed between conditions of a GEO RNA-seq study

Up-regulated or higher (250):
Id3, Gbp2b, Glo1, Slc28a2b, Plekhg2, Sesn3, Il6ra, Arhgap5, Adk, Ptpn5, Actn1, Ifi202b, Cd74, Agfg1, Csprs, Cebpa, Gm21769, Rflnb, Lats2, Adamts6, Tpm3-rs7, Stambpl1, Nopchap1, Rnf157, Tgfbr3,
Zfp36, Slc29a1, Pde2a, Ext1, Tnfrsf9, Card6, Slc38a6, Ptpn11, Edn3, Tasl2, Trib2, Aff3, Psat1, Wdfy4, Sfi1, Rassf3, Swap70, Adam23, Tbc1d9, Gm7993, H2-K2, Cd22, Cd200, Tlr4, Ccnd1,
Pou2f2, Tcf7, Kpna2rt, Itgax, Cdh23, H2-T13, H2-T5, Retreg1, H2-T7, Ifi208, H2-T24, Rps18-ps6, Fmo1, St8sia6, Serinc5, Ahcyl, Dtx1, Twsg1, Cmah, Il16, H2-Ob, Cybb, Myb, Slc14a1, Arhgef12,
GM9864, Capg, Ldlr, Snn, Gm10259, Btla, Utp14b, Gpm6b, H2-Aa, Slfn5, Gm7901, Tubb2a, Zfp862-ps, Dnah8, Erdr1x, Atf3, N4bp2, Rnaset2a, Foxo1, Wls, Gm9625, Pals1, Gm10163, Tmem131l, Usp6nl,
Lrig1, Gm10039, Ephx1, Ldlrad4, Ssh2, Pitpnm2, Rpl3-ps1, Rnf43, Gm4366, Ccdc88a, Dusp4, Scg5, Agrn, Art2a, Bzw2, Rplp0-ps1, Zan, Fas, Gpi-ps, Ddr1, Angptl2, Sgip1, Atp9a, Gpr155, Ntrk3,
Mpp1, Malt1, Tlr1, Igf1r, Fam43a, Nt5e, Grhl1, Lrrc32, Ttc28, Gm11868, Ighm, Oas1a, Igfbp4, Hivep3, Cxxc5, Prag1, Rgs10, Pou2af1, Rps2-ps10, Cd83, Gpr83, Ift80, Cxcr5, Ifi27l2a, Stard5,
Sirpa, Sell, H2-DMb2, Eno3, Mical3, St8sia1, H2-T27, Plcb2, Gm5898, Gm8730, Mid1, Sh3pxd2a, Sh2b3, Kat2b, Chd3, Klf3, Etnk1, Ipcef1, Zbtb20, Lrrc8d, Ccr7, Ikzf2, Gvin5, RP23-179K7.3, Ifi44,
Nsg2, Gm9923, Lag3, Rps18-ps5, H2-Eb2, Ldlrap1, H2-Ab1, H2-Eb1, Atrnl1, Nrn1, Cd27, Utrn, Ephb6, Trav7-4, Synpo, Hivep2, Dst, Kit, Trp53inp1, Dhcr24, Ces2c, Zbtb32, Foxp1, 2610005L07Rik, Ciita,
Gbp10, Dennd2d, Arl5c, Tnfrsf14, Ttbk2, Map1b, Itgb8, Ttc3, Bcl6, Izumo1r, Il6st, Klhl6, Tmem131, H4c16, Tbc1d4, Tnfrsf13b, Gm15772, Cdk5r1, Ramp1, Atp10d, Noct, Sostdc1, Slc44a1, Trbv31, Coro2b,
Camsap2, Sccpdh, Foxp3, Gm15459, Dock4, Vps13c, Trbc1, Lipa, Itpr2, Myo1e, Il1r1, Timp2, Ikzf4, Matk, Inpp5f, Kcnf1, Il1b, Itgae, Ctse, Bach2, Dgka, Gpr183, Hdac7, Gm7658, H2-Q2

Down-regulated or lower (250):
Bace2, Coro2a, Serinc3, Rps7, Gzmk, Ccl6, Nkg7, Cysltr2, Lilrb4a, C1qa, Xdh, Ctla2a, Tmt1a, Lilrb4b, Bmp7, Slamf1, Fbxl3, Il18r1, P2rx7, Gpr65, Zbtb38, Arhgap19, Nedd9, Cd69, Ifng,
Sh3bgrl3, Mndal, Ccr9, Atp8a2, St14, Trac, Hba-a1, Mapkapk3, Ccl5, Calcrl, Ncapd2, C3, Lztfl1, Fam117b, Anxa6, Nabp1, Atp2b4, Gpr68, Farp1, Chil3, Adgre5, Apaf1, Eeig1, Trav4-4-dv10, Ifi206,
Apobec3, Dennd5a, Gtf2i, Vcam1, Il12rb2, H2-K1, Ahnak, Nr3c1, Unc119b, Ablim2, Itga2, Gm13237, Serpina3g, Vim, Themis, Chst2, Emb, Trat1, Rora, Esyt1, Ubash3a, Rplp0, Dusp2, Bhlhe40, Prex1,
Cd7, Bspry, Rpl21, Tnfsf14, Myo1f, S100a6, Sorl1, Gvin-ps4, Fam110a, Mrc1, Ly6a, Dock5, Rab27a, Apoe, Hbb-bs, Plscr1, Il1rl1, Tsc22d3, Cd52, Cep85, Cd48, Gimap7, Abca1, Hip1, Batf,
Itpripl2, Sla, Serpinb9, Epsti1, Tnfaip3, Tmem106b, Tgtp2, Slc25a24, Eno1, B2m, Gapdh, 5830417I10Rik, Ikzf1, Ly6c2, Clec7a, S100a4, Fli1, Cxcr3, Tbx21, Odc1, Hspa8, Nab1, Lime1, Il9r, Ahcy,
Zfp36l2, Gbp2, Ica1l, Ly6e, Plk2, Ehd1, Rnf19b, Cd226, C1qb, GM10800, Sntb2, Arap2, Aopep, Tg, Tpi1, Crmp1, Gas7, Il18rap, Kif13b, Gata3, Glipr2, Rpl29, Metrnl, Lama5, Cish,
Arhgap26, Tnfsf10, Sik1, Runx1, Gvin1, Me3, Epas1, Ifi47, Sytl3, Kcnk5, Ppm1h, H2-Q7, St3gal6, Hbb-bt, Crip1, Gm28437, Pde3b, Ikzf3, Smpdl3b, Id2, Sulf2, Efhd2, Asb2, Serpina3f, AIM1,
Chsy1, Trim12a, Cxcr6, Podnl1, Gpr171, Lgals3, Abca13, Apol7e, Chst11, Sgms1, Cd84, Ttc39c, Il12rb1, Cd82, Adam8, Ar, Gm42674, Hopx, Plcb4, Adam9, Tent5a, Prdm1, Itpr1, Gem, Ncf1,
Baiap3, Sytl2, Ifngr1, Ifit1bl1, Rgs1, Gpc1, Creb5, Tpm3, Gng2, Gbp6, F2r, Icos, Niban1, Arsb, Mki67, Ctsd, Ctsw, Gmfg, Serpinb6b, Ern1, Rpl26, Kmt2a, Trbv2, Rbpj, Trim30d,
Glrx, Mfap1a, Trav14d-3-dv8, Gvin3, Mtmr10, GM10801, Fkbp5, Itgb3, Iqgap2, Padi2, Ifi211, Adam19, Litaf, Hdc, Gimap4, Cass4, Prxl2a, Rps2, Fgl2, Stk32c, Tgtp1, Kpna2, Tpst2, Gna15, Il7r
